# CPC003 VCAP 24H-metaxalone-10.0

Organism: Homo sapiens
Source: Enrichr library LINCS L1000 Chem Pert
Set type: genes differentially expressed after treatment with a drug or compound
Resource: https://clue.io/

Up-regulated or higher (126):
- ABCC5 (ATP binding cassette subfamily C member 5)
- ABCC6 (ATP binding cassette subfamily C member 6)
- APMAP (adipocyte plasma membrane associated protein)
- ARFRP1 (ARF related protein 1)
- ARHGEF4 (Rho guanine nucleotide exchange factor 4)
- ARID4B (AT-rich interaction domain 4B)
- ASB4 (ankyrin repeat and SOCS box containing 4)
- ASPN (asporin)
- BCAR3 (BCAR3 adaptor protein, NSP family member)
- BICD2 (BICD cargo adaptor 2)
- CACYBP (calcyclin binding protein)
- CAD (carbamoyl-phosphate synthetase 2, aspartate transcarbamylase, and dihydroorotase)
- CARMIL1 (capping protein regulator and myosin 1 linker 1)
- CAST (calpastatin)
- CCND2 (cyclin D2)
- CDC40 (cell division cycle 40)
- CDC42EP4 (CDC42 effector protein 4)
- CEP104 (centrosomal protein 104)
- CEP76 (centrosomal protein 76)
- CLCNKB (chloride voltage-gated channel Kb)
- COCH (cochlin)
- COL4A3 (collagen type IV alpha 3 chain)
- COMMD8 (COMM domain containing 8)
- CTRL (chymotrypsin like)
- CYP4A11 (cytochrome P450 family 4 subfamily A member 11)
- DCAF11 (DDB1 and CUL4 associated factor 11)
- DICER1 (dicer 1, ribonuclease III)
- DNMT1 (DNA methyltransferase 1)
- DUSP6 (dual specificity phosphatase 6)
- EPHA3 (EPH receptor A3)
- EPM2A (EPM2A glucan phosphatase, laforin)
- EPS8L1 (EPS8 signaling adaptor L1)
- FLNA (filamin A)
- GBE1 (1,4-alpha-glucan branching enzyme 1)
- GFUS (GDP-L-fucose synthase)
- GJB3 (gap junction protein beta 3)
- GPRASP3 (G protein-coupled receptor associated sorting protein family member 3)
- GTPBP8 (GTP binding protein 8)
- HCCS (holocytochrome c synthase)
- HDGFL3 (HDGF like 3)
- HGD (homogentisate 1,2-dioxygenase)
- HIGD1B (HIG1 hypoxia inducible domain family member 1B)
- HUS1 (HUS1 checkpoint clamp component)
- IDH3A (isocitrate dehydrogenase (NAD(+)) 3 catalytic subunit alpha)
- IFT122 (intraflagellar transport 122)
- IKBKB (inhibitor of nuclear factor kappa B kinase subunit beta)
- IL16 (interleukin 16)
- IMPG1 (interphotoreceptor matrix proteoglycan 1)
- INF2 (inverted formin 2)
- INO80B (INO80 complex subunit B)
- INPP5B (inositol polyphosphate-5-phosphatase B)
- IPO7 (importin 7)
- ISL1 (ISL LIM homeobox 1)
- ITGA8 (integrin subunit alpha 8)
- ITGB1BP1 (integrin subunit beta 1 binding protein 1)
- ITPR1 (inositol 1,4,5-trisphosphate receptor type 1)
- KCND3 (potassium voltage-gated channel subfamily D member 3)
- KCNJ12 (potassium inwardly rectifying channel subfamily J member 12)
- KCNJ5 (potassium inwardly rectifying channel subfamily J member 5)
- KCNK15 (potassium two pore domain channel subfamily K member 15)
- KCNS1 (potassium voltage-gated channel modifier subfamily S member 1)
- KERA (keratocan)
- KIAA0509
- KLHL9 (kelch like family member 9)
- KRT31 (keratin 31)
- LAMA5 (laminin subunit alpha 5)
- LAP3 (leucine aminopeptidase 3)
- LDLRAP1 (low density lipoprotein receptor adaptor protein 1)
- LHCGR (luteinizing hormone/choriogonadotropin receptor)
- LHX1 (LIM homeobox 1)
- LMO4 (LIM domain only 4)
- LTBP4 (latent transforming growth factor beta binding protein 4)
- MACF1 (microtubule actin crosslinking factor 1)
- MDN1 (midasin AAA ATPase 1)
- MLEC (malectin)
- MMP2 (matrix metallopeptidase 2)
- MPZL1 (myelin protein zero like 1)
- MSX1 (msh homeobox 1)
- MVB12B (multivesicular body subunit 12B)
- MYCBP (MYC binding protein)
- NOX1 (NADPH oxidase 1)
- NPR1 (natriuretic peptide receptor 1)
- NR4A2 (nuclear receptor subfamily 4 group A member 2)
- NRIP3 (nuclear receptor interacting protein 3)
- NRP2 (neuropilin 2)
- NUDT9 (nudix hydrolase 9)
- OASL (2'-5'-oligoadenylate synthetase like)
- OSBPL7 (oxysterol binding protein like 7)
- P2RY2 (purinergic receptor P2Y2)
- PARD3 (par-3 family cell polarity regulator)
- PATJ (PATJ crumbs cell polarity complex component)
- PLXNB2 (plexin B2)
- PPBP (pro-platelet basic protein)
- PPFIBP2 (PPFIB scaffold protein 2)
- PPIA (peptidylprolyl isomerase A)
- PPP2R5D (protein phosphatase 2 regulatory subunit B'delta)
- PRDM2 (PR/SET domain 2)
- PRDM4 (PR/SET domain 4)
- PSG1 (pregnancy specific beta-1-glycoprotein 1)
- PSG3 (pregnancy specific beta-1-glycoprotein 3)
- PTGES (prostaglandin E synthase)
- PTMA (prothymosin alpha)
- PUS7L (pseudouridine synthase 7 like)
- QPCT (glutaminyl-peptide cyclotransferase)
- RACGAP1 (Rac GTPase activating protein 1)
- RBKS (ribokinase)
- RNF167 (ring finger protein 167)
- SFRP1 (secreted frizzled related protein 1)
- STK17A (serine/threonine kinase 17a)
- STUM (stum, mechanosensory transduction mediator homolog)
- TAPBPL (TAP binding protein like)
- TAX1BP1 (Tax1 binding protein 1)
- TCTN1 (tectonic family member 1)
- TGFB2 (transforming growth factor beta 2)
- TGM1 (transglutaminase 1)
- TGM2 (transglutaminase 2)
- TM6SF1 (transmembrane 6 superfamily member 1)
- TNNT1 (troponin T1, slow skeletal type)
- UCP3 (uncoupling protein 3)
- UGDH (UDP-glucose 6-dehydrogenase)
- XBP1 (X-box binding protein 1)
- XK (X-linked Kx blood group antigen, Kell and VPS13A binding protein)
- ZNF783 (zinc finger protein 783)
- ZNF79 (zinc finger protein 79)
- ZNHIT2 (zinc finger HIT-type containing 2)
- ZNHIT6 (zinc finger HIT-type containing 6)

Down-regulated or lower (57):
- QTGAL (queuosine-tRNA galactosyltransferase)
- PDIA6 (protein disulfide isomerase family A member 6)
- SLC35F6 (solute carrier family 35 member F6)
- PRKACA (protein kinase cAMP-activated catalytic subunit alpha)
- IGFBP1 (insulin like growth factor binding protein 1)
- TBP (TATA-box binding protein)
- CTNND1 (catenin delta 1)
- CSNK2A1 (casein kinase 2 alpha 1)
- CADM4 (cell adhesion molecule 4)
- FAM163A (family with sequence similarity 163 member A)
- SLC26A1 (solute carrier family 26 member 1)
- WIPI1 (WD repeat domain, phosphoinositide interacting 1)
- CSPG4 (chondroitin sulfate proteoglycan 4)
- YJU2 (YJU2 splicing factor homolog)
- CASP2 (caspase 2)
- ADARB1 (adenosine deaminase RNA specific B1)
- ATG3 (autophagy related 3)
- EN1 (engrailed homeobox 1)
- CELSR3 (cadherin EGF LAG seven-pass G-type receptor 3)
- CACNB1 (calcium voltage-gated channel auxiliary subunit beta 1)
- KNOP1 (lysine rich nucleolar protein 1)
- AKR1C1 (aldo-keto reductase family 1 member C1)
- IFI44L (interferon induced protein 44 like)
- KIFBP (kinesin family binding protein)
- CPSF1 (cleavage and polyadenylation specific factor 1)
- ARHGAP35 (Rho GTPase activating protein 35)
- NIBAN1 (niban apoptosis regulator 1)
- CLINT1 (clathrin interactor 1)
- CHD7 (chromodomain helicase DNA binding protein 7)
- CD86 (CD86 molecule)
- CNOT8 (CCR4-NOT transcription complex subunit 8)
- BCLAF1 (BCL2 associated transcription factor 1)
- DNAJC9 (DnaJ heat shock protein family (Hsp40) member C9)
- DPY19L2P2 (DPY19L2 pseudogene 2)
- H2BC8 (H2B clustered histone 8)
- CENPS (centromere protein S)
- GRIK1 (glutamate ionotropic receptor kainate type subunit 1)
- ARL2BP (ARF like GTPase 2 binding protein)
- RETREG2 (reticulophagy regulator family member 2)
- IGFBP2 (insulin like growth factor binding protein 2)
- SPP1 (secreted phosphoprotein 1)
- CLXN (calaxin)
- ETV1 (ETS variant transcription factor 1)
- CYP51A1 (cytochrome P450 family 51 subfamily A member 1)
- CNTLN (centlein)
- H4C4 (H4 clustered histone 4)
- ARID3B (AT-rich interaction domain 3B)
- DNPH1 (2'-deoxynucleoside 5'-phosphate N-hydrolase 1)
- CDC42BPA (CDC42 binding protein kinase alpha)
- CPNE3 (copine 3)
- ESRRA (estrogen related receptor alpha)
- LYRM1 (LYR motif containing 1)
- B9D2 (B9 domain containing 2)
- ATXN7L1 (ataxin 7 like 1)
- RAE1 (ribonucleic acid export 1)
- ABHD2 (abhydrolase domain containing 2, acylglycerol lipase)
- EVA1B (eva-1 homolog B)
